# BRD-A18419789_Etoposide_A549_24.0_h_10.0_um

Organism: Homo sapiens
Source: Harmonizome dataset LINCS L1000 CMAP Signatures of Differentially Expressed Genes for Small Molecules
Set type: small molecule perturbation
Association: gene-small molecule associations by differential expression of gene following small molecule perturbation
Measurement: gene expression by L1000 assay

Increased expression (95):
DUSP14, TPM2, TAP1, SESN1, KRT6A, HLA-F, RRAS2, HLA-G, SLFN12, ZMAT3, TNFRSF10B, HLA-A, SCPEP1, PPL, P4HTM, PTP4A3, IGFBP6, CCND2, TRIM22, TP53I3, CFB, DHRS7, PRKX, NAV2, GAA,
IFI27, BTG2, STAT3, DDB2, ABHD4, KRT5, KIZ, SEL1L3, CPM, CDKN1A, TRIM38, CRYAB, SAT1, IER5, AMOTL2, PMAIP1, SFN, DNASE1L1, 1060P11.3, TST, TIGAR, GBE1, SLC26A2, CCNG2, S100A8,
TUSC3, ZNF91, TRIM29, CADM1, TP53TG1, KRT14, ZNF185, PPARD, TOB2, KRT23, TXNIP, INPP1, NRCAM, PSMB8, DKK3, ISYNA1, FGG, HLA-C, FAS, RBCK1, SERPINE1, ACSL5, EPHA2, HLA-E, FDXR,
BLCAP, DSP, CLU, KRT18, TOB1, FADS3, GSN, MAFF, MICALL1, STOM, DUSP6, YPEL5, MIR22HG, MDM2, PLXNB2, HLA-B, EPS8L2, KRT13, PHLDA3, TIMM22

Decreased expression (179):
AKR1C2, YWHAE, MSH6, AURKA, POLE, TMPO, CDC20, KIF18B, TTK, KIF20A, RANBP1, KIF11, MUC5B, KIF14, POLA1, MIS18A, YWHAH, ID2, CKLF, DHFR, RFC2, RRM2, GTSE1, MCM3, BRCA1,
USP1, FBLN5, SUV39H1, KIF4A, ORC6, CDC25A, TNC, DONSON, PROM1, PLK4, EPB41L2, RNASEH2A, H1-10, EXO1, SMC4, NCAPG, VRK1, DSCC1, CCNA2, ERCC6L, SKP2, ASF1B, DBF4, SKA1, MGLL,
HADH, PARP2, PRSS2, CKS1B, PBK, CHAF1A, NCAPG2, NUSAP1, MAD2L1, ASPM, PARPBP, KIF15, ESPL1, GINS2, UBE2C, CDCA3, STIL, HMMR, CIT, TNFAIP6, TCF4, PRC1, ECT2, SPC25, CDK1,
EIF5A, FANCI, POLA2, PRPS1, TROAP, FOXM1, POLE2, CDCA4, KLF2, NR2F2, CHL1, PRIM1, CENPA, CCNB2, RFC5, TFRC, BUB1, DLGAP5, SPAG5, BLM, RAD51, DCK, PLK1, UBE2S, EZH2,
RPA2, KNTC1, MYBL2, FRZB, NDC80, IDH2, EMP2, CENPU, TACC3, SHCBP1, INHBA, PEBP1, CXCL12, NEIL3, MCM7, TK1, FEN1, OIP5, KIF23, MELK, TPX2, LMNB1, HES1, HNRNPDL, NASP,
PPIF, CDC6, S100P, CDK2, MCM4, PXMP2, SLC39A8, CDCA8, FABP7, MCM10, NFIB, DTL, GATM, RAD51AP1, AURKB, CEP55, HMGB2, RNF167, RRM1, TOP2A, CDKN3, KIF2C, CENPF, STEAP1, FBXO5,
EXOSC9, CALU, RPL39L, CENPN, NEK2, ZHX2, CCNF, RACGAP1, NCAPH, ISLR, PIMREG, MKI67, MCM6, RFC4, MCM2, RFC3, BIRC5, HOXC6, ZWILCH, ATAD2, KPNA2, CCNB1, CXCL1, HJURP, DEPDC1,
TRIP13, MCM5, CDC45, NUP43
